Screen: Negative regulators of autophagy in HEK293T
Species: Homo sapiens
Database: BioGRID ORCS
Description: The authors used the GFP-LC3-RFP autophagic flux reporter to screen for negative regulators of autophagy
Cells: HEK293T (Embryonic Kidney Cell Line)
Setup: Timecourse, 2 Weeks
Phenotype: protein/peptide accumulation
Library: GECKO v2 (CRISPRn, knockout, Cas9)
Format: Pool, phenotype screen
Genes scored: 21686
Analysis: MaGeCK
Hit criterion: Score.2 (p-Value) < 0.001
Study: Mimura K (1970), PMID 34000301

Hits (17):
- GABARAP (GABA type A receptor-associated protein): MaGeCK Score 2.47e-13
- PFKM (phosphofructokinase, muscle): MaGeCK Score 2.28e-05
- OXA1L (OXA1L mitochondrial inner membrane insertase): MaGeCK Score 7.51e-05
- PLXNC1 (plexin C1): MaGeCK Score 8.79e-05
- BBS7 (Bardet-Biedl syndrome 7): MaGeCK Score 0.000137
- MIR4714 (microRNA 4714): MaGeCK Score 0.000152
- PRKCA (protein kinase C alpha): MaGeCK Score 0.000191
- MIR3137 (microRNA 3137): MaGeCK Score 0.0002
- AFP (alpha fetoprotein): MaGeCK Score 0.000228
- C1orf185 (chromosome 1 open reading frame 185): MaGeCK Score 0.00023
- SELENOM (selenoprotein M): MaGeCK Score 0.000246
- ACAP3 (ArfGAP with coiled-coil, ankyrin repeat and PH domains 3): MaGeCK Score 0.000275
- ABHD3 (abhydrolase domain containing 3, phospholipase): MaGeCK Score 0.000281
- TANC2 (tetratricopeptide repeat, ankyrin repeat and coiled-coil containing 2): MaGeCK Score 0.000308
- EPB41L3 (erythrocyte membrane protein band 4.1 like 3): MaGeCK Score 0.000317
- SUPT6H (SPT6 homolog, histone chaperone and transcription elongation factor): MaGeCK Score 0.000318
- ZDHHC20 (zDHHC palmitoyltransferase 20): MaGeCK Score 0.000323
